Set: AF-41-QY60_0.01uM
Species: Homo sapiens
Database: Harmonizome dataset NIBR DRUG-seq U2OS MoA Box Gene Expression Profiles
Description: Dose=0.01uM, Lomitapide, Microsomal Triglyceride Transfer Protein (MTTP) Inhibitors targeting MTTP (Novartis, 9853053)
Link: https://pubchem.ncbi.nlm.nih.gov/compound/9853053
Set type: drug perturbation
Association: gene-drug perturbation associations by differential expression of gene following drug perturbation
Measurement: gene expression by RNA-seq

Increased expression (1):
- TMEM258 (transmembrane protein 258)
